Organism: Rattus norvegicus
Source: Enrichr library DrugMatrix
Set type: genes differentially expressed in rat or human cells and tissues after a compound
Resource: https://ntp.niehs.nih.gov/drugmatrix/

Up-regulated or higher (316):
A2m, Abhd14b, Acaa2, Ace, Acox2, Acy1, Adora3, Ahcy, Ak3, Akr1c14, Akr1d1, Akr7a3, Alad, Alb, Aldh6a1, Anapc2, Apcs, Apoa1, Apoa2, Apoa5, Apoc1, Arf4, As3mt, Atf3, Atp5f1c,
Atp5f1d, Atp5mc1, Atp5mc3, Azgp1, Baat, Banf1, Brd2, Btg2, C2, C4bpa, C4bpb, C5l1, C9, Ca3, Canx, Capn15, Cbs, Ccl22, Ccl6, Cdc50a, Cdh1, Cebpa, Cela1, Cenpi, Cfi,
Chst10, Ciao2b, Cks1b, Clcn1, Cldn3, Clec4f, Clu, Cnn3, Comt, Copa, Cope, Cpt1a, Csad, Cstb, Ctsc, Ctsd, Cxcl1, Cxxc5, Cyb5a, Cyp2c22, Cyp2c6, Cyp2e1, Cyp3a23-3a1, Cyp4f6, Dapk1,
Dcxr, Ddx6, Dnajc3, Dnpep, Dohh, Dpys, Dstn, Dusp2, Dusp7, Ebp, Echs1, Eci3, Ei24, Eif2s2, Eif4a1, Eif5, Emc3, Enc1, Enpp2, Ephx1, Erlin1, Esd, F5, Faap24, Fads1,
Fads2, Fah, Fgb, Fkbp11, Fkbp1a, Fmo3, Fmo5, Foxa3, Fth1, Furin, Gabarap, Gdi2, Glod5, Glul, Glyatl2, Gmppa, Gpat4, Gstm1, Gsta3, Gstt3, Hadh, Hal, Hand1, Herpud1, Hibadh, Hmga2,
Hmgn1, Hoga1, Hprt1, Hrg, Hsd17b2, Hsd3b7, Hspa5, Hspa8, Ibsp, Icam1, Id1, Id2, Id3, Il1rap, Il33, Iqcb1, Isg20l1, Itih4, Jade1, Junb, Kcna2, Klf9, Kmo, Lamp1, Larp4b,
Larp7, Lgals8, Lman1, LOC120102456, Lsm5, Lsr, Lurap1l, Mag, Magt1, Masp2, Med1, Mgat3, Minpp1, Mrpl14, Mrpl52, Mrps18b, Mrps23, Mrps28, Mrps5, Msrb1, Mst1, Ndufs7, Nedd4, Nfe2l2, Ninj1,
Nipsnap3a, Nlgn2, Nptxr, Nqo1, Nr1i2, Nsun2, Nubp1, P4hb, Pabir1, Papss1, Pbld1, Pcbp1, Pck1, Pcsk7, Pdia3, Pdia5, Pecr, Pfkfb1, Pgls, Pgrmc1, Phb2, Pkdcc, Plg, Plpbp, Plpp2,
Plpp3, Pnpla2, Pole4, Popdc2, Ppp1ca, Ppp4r3a, Prdx4, Proc, Prr14, Psenen, Psma1, Psmb10, Psmb7, Psme2, Pth2r, Pts, Pxmp4, Rab29, Rab5if, Rarres2, Rbis, Rbpms2, Rcl1, Rdh16, Rexo4,
RGD1563521, Rida, Rnase4, Rnaset2, Rnd2, Rnf5, Rpl10, Rpl12, Rpl6, Rpp14, Rpsa, Rrbp1, S100a16, Sars1, Scarb1, Sdcbp, Sds, Selenbp1, Selenof, Selenop, Sephs2, Serp1, Serpina10, Serpina11, Serpina3c,
Serpina3n, Serpind1, Sert1, Sfr1, Slc25a10, Slc25a3, Slc25a33, Slc27a2, Slc2a2, Slc38a2, Slc38a3, Slc38a4, Slc40a1, Slc6a13, Slc6a18, Smad5, Smim14, Snw1, Srm, Srrm2, Ssr1, Ssr2, Stard7, Stat3, Suclg1,
SULT1C1, Sult1e1, Sult2a1, Swi5, Syvn1, Tacr1, Tardbp, Tars1, Tcp1, Tm4sf4, Tmed2, Tmem176a, Tmem205, Tmem248, Tmem53, Tmt1a, Tnf, Tnfaip1, Tomm22, Tp53i13, Trappc1, Ube2b, Ubl3, UGT1A6, Urah,
Usp2, Usp5, Vdac2, Vdac3, Vegfa, Vmp1, Vps51, Wbp2, Wdr83os, Zc3h15-ps3, Zfand6, Zfhx4, Zfp36, Zfp36l1, Zfp638

Down-regulated or lower (284):
Aadac, Abcb11, Abcc6, Acaa1b, Acad8, Acadl, Acadvl, Acly, Acox1, Acp2, Acsl4, Adh1c, Adtrp, Agpat2, Aif1, Alas2, Aldh3a2, Amacr, Amfr, Aox1, Apoe, Aqp5, Arap1, Arhgef19, Arhgef28,
Atp5f1a, Atp5po, Atp6ap2, Avpr1a, Bcas2, Bckdhb, Bkgd, Bpgm, Bsg, Ca5a, Carhsp1, Cavin3, Ccdc47, Cd302, Cd74, Cd99l2, Cdo1, Cdv3l1, Ceacam1, Cept1, Churc1, Clpx, Cmbl, Cmtr1, Cox7a2l,
Cp, Cpb2, Crem, Cth, Cul3, Cxcl12, Cyp1a2, Cyp7a1, Ddc, Depp1, Dgat2, Dhrs1, Dmac1, Dnajc15, Dnase1l3, Dpp4, Dpyd, Dynlt3, Ece1, Echdc2, Eif3h, Enpep, Ephx2, Ethe1, F10,
Fabp1, Fam98a, Fasn, Fbp1, Fbxw5, Fcgrt, Fcna, Fetub, Fst, Ftcd, G0s2, G6pc1, Gamt, Gbe1, Gc, Gck, Gckr, Gk, Gls2, Gnb1, Gnmt, Gpalpp1, Gsta2, Haao, Hacl1,
Hmgb1, Hsd17b6, HSD3B, Hspe1, Inpp5b, Insig2, Itih3, Jtb, Kat2b, Kdelr2, Khk, Klf15, Pnp, Kynu, Lamtor2, Lcat, Ldha, Ldhal1, Lhpp, Lipc, Lmbrd1, LOC120101643, Ltap1, Manf, Map2k5,
Marveld1, Mdh2, Me1, Mfn2, Mgat4b, Mgst1, Mif, Mrfap1, Mrpl15, Mrpl18, Mrpl28, Mrps31, Mrps35, Msmo1, Mtarc1, Mtarc2, Mterf4, Myh9, Naxd, Naxe, Ndufa10l1, Ndufa5, Ndufb7, Ndufb8, Ndufv2,
Nedd8, Nek7, Nipsnap1, Nit2, Nme2, Nnt, Notch2, Nr1h3, Nr1h4, Nrep, Nsdhl, Ola1, Optn, Orm1, Osgin1, Ostf1, Otc, Pacc1, Pah, Pemt, Pfdn5, Pgap6, Pgcka1, Pgrmc2, Pigr,
Pmvk, Pnrc1, Pnrc2, Pc, Pon1, Ppa1, Ppcs, Ppp1r3c, Prdx1, Prelid1, Prodh2, Prph, Psma2, Psma5, Psma6, Psmb3, Psmc1, Psmg1, Pttg1ip, Pxmp2, Pyroxd2, Rab38, Rack1, Rbp1, Rdh7,
Reep6, Retsat, RGD1309362, RGD1561181, RGD1564906, RGD1565157, RGD1565889, Rheb, Rpl10a, Rpl23, Rpl32, Rpl39, Rps10, Rps11, Rps15, Rps17, Rps19, Rps5, Rps6, Rps8, Rrp7a, RT1-Da, Sar1b, Scp2, Sdc2,
Sdf4, Sdhb, Selenow, Shfl, Sigmar1, Slc16a1, Slc19a2, Slc22a1, Slc22a18, Slc22a7, Slc39a4, Slco2b1, Smpd1, Snrpel1, Sod1, Sparc, Spp2, Srd5a1, Ssx2ip, St3gal6, Stac3, Stard10, Stmn1, Stt3b, Sub1,
Sult1a1, Tbca, Tent2, Tgoln2, Tln2, Tm9sf2, Tmcc2, Tmed7, Tmed9, Tmem218, Tmem50a, Tprg1l, Tpt1, Tsc22d1, Ttc13, Txn1, Txndc12, Txnip, Ugp2, Upb1, Uqcrc2, Uqcrh, Uso1, Usp14, Vkorc1,
Vtn, Washc3, Wbp1l, Wdr11, Wfdc2, Xpo7, Xylb, Ybx3, Ythdf3

Gene set: Epirubicin-2.7 mg/kg in Saline-Rat-Liver-1d
